Gene list: Everolimus_A-427
Species: Homo sapiens
Database: Harmonizome dataset Tahoe Therapeutics Tahoe 100M Perturbation Atlas
Description: Everolimus perturbation in A-427 cell line (Tahoe Therapeutics)
Set type: drug perturbation
Association: gene-drug perturbation associations by differential expression of gene following drug perturbation
Measurement: gene expression by RNA-seq

Increased expression (100):
HSP90AA1 HSP90AB1 HMGA2 YAP1 PDE4D DCBLD2 BIRC3 SCD VMP1 RPS12 ZBTB20 HIVEP2 ERBB4 IPO7 PDGFC SMC4 EIF4G2 AREG SEMA3C ZSWIM6 RPS7 WWOX LDHA EPHA6 ARIH1
NEGR1 RPS2 MBD5 SEMA3A TPM3 PIK3R3 MKI67 SEC62 ITGB1 SRRM2 ANKS1B RPS8 STAT1 BRD2 CNRIP1 VIM HDAC9 TFPI HUWE1 NFAT5 TTC17 HERC4 RRM2 SRRM1 ZNF638
INTS6 ANKRD17 ATP11A PEG10 SPTBN1 ENO1 RPS3 SON RPL37A KDM5A PTMS SKIL NFE2L1 FTL PSMD11 FTH1 EGR1 SRSF11 ADIPOR2 TBK1 RPS17 NCOA1 CDC42BPA LEMD3 PRKN
INTS4 USP47 NRXN3 CAMKMT CALR CUBN ARID1A PHACTR4 NFE2L2 PPP6R3 SERPINB2 CIP2A STAU2 PPP1R12A ETNK1 REL SMC3 CACYBP OLR1 OSBPL8 DNAJC10 EFNA5 DSCAM HELLS TMSB10

Decreased expression (100):
GAPDH NLGN1 ACTG1 SMURF2 PABPC1 MYL12B SLC2A3 ALDH1A1 RPL35A CLDN1 AHNAK LMO7 PTMA SLC38A2 RERE RASAL2 CELF2 BIRC6 H1-0 HSPA5 UBC NF1 IFIH1 ATP5F1B TPT1
SRGAP1 TMEM123 CMSS1 RBMX EIF4A2 S100A10 ZNF804A VDAC1 HNRNPA2B1 SLC38A1 DKK1 NUCKS1 NCOR1 EIF1 HSP90B1 GCG TM4SF1 CXADR RPL8 S100A6 HMGA1 ROBO2 PGK1 ASAP1 UBE2E2
RSL1D1 HSPA9 LRRTM4 EIF4A1 DST ERO1A AKAP12 YBX3 KHDRBS1 RAP1GDS1 RPL34 TUBB CCND1 TRIO PCNP NDUFV2 IMMP2L NHSL1 DPYD CDK12 DIAPH2 CCT5 TMEM131 HLA-A KDM3A
TXNRD1 DLC1 MAP1LC3B TRMT112 NABP1 DDX17 DEK GARS1 NAV3 PPP1CC LMAN1 ACLY HSPB1 CAPZA1 CDK17 RPL38 ZNF292 NPEPPS CCNI RBM39 THSD4 PCDH7 RPS21 MARCHF6 MGAT4C
